CRCGN010_HEPG2_24H:H07
Homo sapiens, Harmonizome dataset Carcinogenome Chemical Perturbation Carcinogenicity Signatures

triclosan 40.0 um perturbation at 24 h in HEPG2 (Carcinogenome)

Set type: small molecule perturbation
Association: gene-small molecule perturbation associations by differential expression of gene following small molecule perturbation
Measurement: gene expression by L1000 assay

Increased expression (1000):
PPP1R13B NOTCH1 MOK ANO10 MSRA LCN2 EDN1 TCEA2 DFFA PRR15L FUT1 GHR ETS1 MMP2 TESK1 MEST CEBPD P4HTM FBXL12 PTGS2 PLP2 RAB21 TGFB3 EML3 CCL2
TERT IFNAR1 SUV39H1 ABCC5 MNAT1 EGF HTRA1 HAT1 CIAO3 TENT4A H2BC21 CCDC85B FAIM STK10 IL1B BUB1B PTPRK CCDC92 CPSF4 PIK3CA TRAPPC6A PSMB10 PRKX SNX7 PIH1D1
STX4 STIMATE SOCS2 CAPN1 ITFG1 ARL4C PRKCQ IPO13 DYRK3 GADD45A SYNGAP1 TRIM13 JCAD PTK2B CTSD GPC1 ACVRL1 MAPKAPK5 GFOD1 ATP6V1B1 CSNK1E CEBPZ ADGRG1 PAF1 KCND1
FCHO1 PLA2G4A ZNF557 WASHC5 ZFP36 EPN2 TBC1D17 FZD1 SUPV3L1 MINDY1 SLC27A3 NR1H2 COL4A1 SOX2 SYP PRKAG2 PIK3R4 TLN1 NANOS3 CYCS BAMBI PTGIR APOBR TIMP2 DPYSL3
MAMLD1 CORO1A RAC2 SQOR NUP62 H2BC12 PMAIP1 THSD4 C2CD2 INSIG1 CTNND1 CAMSAP2 OXCT1 TSC22D3 LOXL1 TAF1C EED SH3BP5 RGCC RUBCN P2RY4 DNM1 LYN SLC16A2 UBQLN2
TES AJAP1 WNT6 GHRH MOCS1 FAM246A SLC9A2 PPP2R5E NIT1 PTK2 WNT5B H1-2 TFAP2A POLM NXPH3 CNOT3 TYW2 RASL10A DENND2D ELMO3 CDC42EP3 HMOX1 RFNG ADIRF CPA2
BZW2 ZNF74 NEUROD1 MMRN2 ALAS1 ZNF589 GAS6 RAB11FIP2 SLC6A9 DGKI IGFBP3 PEX11A CACNA1F NECAB2 C2CD2L VGLL1 PRAMEF10 LRRC32 CYB561 LIN37 MOB3B PRICKLE3 RFTN1 BID MED15
EPHB1 LZTR1 PRDM12 DIPK2B FZD7 SSTR2 SAMD4B BNC1 ZNF623 ANXA1 CD200R1 OVOL3 TRHDE S100A4 GPR50 RAB43 EMX1 TNFRSF11B ZBTB48 DUSP4 CA7 UBE2L6 MUC1 KIF26B TIPARP
FGFR2 ACE CUBN RTN2 CA4 IQGAP1 CALM3 ENTREP2 PLA2G2F GABRA4 DGKA INPP4B RIPK1 STON1 KCNC4 ZG16 HOXB1 SLC22A2 ROBO3 RLBP1 ARHGAP35 SBDS CALCOCO1 SARM1 NTSR2
ANO2 MPC2 ZBTB3 IER5 CALHM2 MTFR1 PTPN14 PSME3IP1 CDKL3 JAG2 PCDHGA9 SCN8A TEF MAPK11 NFKBIE HSPB3 CDK3 ST3GAL5 GNAT1 LPAR2 BTK FGF18 LIN7B TMEM259 PTPRF
SOX18 ZNF154 TMEM204 GBA3 GUCY1A2 BEST2 LPXN RBPJL NVL TBXA2R ARID5B TRHR THAP7 CACNG3 HYI PITX3 GABRD NPFF ESS2 ARHGAP8 EPAS1 MZF1 TOPBP1 PSKH1 RBM15B
PSG5 SEMA5A STYK1 PLAAT2 GPATCH2L PTPN1 MED9 FBXL7 DGCR2 AVPR2 ARHGAP25 KCNB1 KL E4F1 MOGAT3 GNB3 PNLIPRP1 GJA5 PARP6 RAMP2 CACNA1C IRF2BP1 KLC3 EHD2 CHKB
NCS1 APBB3 SNAI1 WNT4 H2BC3 TBC1D15 PLXNB1 CLTCL1 MUC16 VENTX HPCA PLPPR4 CDC45 PROP1 CAMK1D SHOX2 BHMT RORC ERVMER34-1 MYBL1 ADRA2B KLK15 ISYNA1 RNF44 SERPINB2
GPR12 TRIM3 TMPRSS5 PNLIPRP2 PERP SLC2A11 ZNF710 DNMT3A EMCN JHY EDC3 LAP3 SPEG AP3B2 ZNF467 PRKCD TIMM50 GPR87 ZFYVE26 MFAP5 GPR27 ZNF350 CASP10 CDH6 PPARD
ATP11B MCM3 SOX13 SLCO3A1 TOM1L2 FOLR3 GPR176 NTF3 MSLN EMX2 CAB39L CACNB3 CTRC MAPK7 ATN1 ZNF250 RUSC2 BRSK2 SPIN2A KCNA5 NHLH1 IDO1 TNFRSF25 RARG MAP3K11
TIAM1 ADCYAP1R1 GRB7 PLEKHH3 UMOD MUS81 TRIM46 EIF4G1 MAP3K7CL EMC10 RGPD1 NEUROG3 NR5A1 CDK5R1 FAT2 MARK2 SCCPDH GJB5 PDE6B SLC28A1 IQSEC2 YPEL5 VEGFB DNAH2 RPUSD2
NGRN MAU2 PRKG1 PSG2 IL36R HTR1A KCTD15 TP73 SLFN12 CD300A TSPAN12 AQP1 CRLF2 LINC02854 ASB1 KIAA1614 GRIN2B ZSCAN9 STRN4 MAPK8IP3 PLCB3 LDOC1 IKZF4 DMWD CLIC5
KLHL1 EXT1 BCAM HPCAL4 STARD5 ZP2 SLC27A6 ST8SIA2 KCNJ1 PRDM11 H1-3 CDK5R2 AIPL1 PDE5A NEUROG1 PTPRN DKK3 PCDH12 RGS16 AKAP5 KIRREL1 GALNT14 CBFA2T3 NPR1 DCAF4
KCNJ5 SPSB3 ASIC3 GDI1 LOC122526780 PTPRU SYNPO S1PR5 VWA7 WNT7B PCDHA2 CELA2B SYN1 KAT6A TNFAIP8L2-SCNM1 SLC1A3 KCNIP2 PLEKHG6 PPP6R2 U2AF2 SLC20A2 ITIH1 TMEM158 MCOLN1 HPSE
PPP1R16B NFIX IGHMBP2 ARMCX1 CAMTA2 MICAL3 UGP2 FN3K BDKRB1 UPK2 ARHGEF4 PGBD5 TANC2 GRIK4 ETV6 GHSR UNC5B COL6A1 MCHR1 MN1 KLF7 ANXA8L1 KCNG1 FGF5 KCNJ4
ADAM11 RCVRN RXFP3 CIC GPR37L1 MBOAT7 CELA3B SHC3 ADGRL4 GPRC5D MS4A12 ARAP3 TEC ADM2 NOTCH4 H2BC17 CARD8 IFT22 CABP2 CALCRL SNAI2 TP53I11 RMDN3 TTC23 KCNB2
G6PC2 NUCB1 B3GALT2 PLCH2 FOXB1 PRRG2 BMP10 TAS2R4 ERC2 DUSP11 DNAI4 BICRA HS6ST1 ST6GALNAC5 LIMK2 FEZF2 GUCA2B RGS9BP E2F2 LINC02210-CRHR1 DNAAF3 SEMA3F KLRB1 CHRND PACSIN3
AMOTL2 DMPK SNAP29 TOR1A CYP17A1 ORAI2 GJA3 RFX1 TRIM56 CLCA4 PKD1 KLHL3 PBLD TREML2 PRKCE PLEKHG3 CRX NEK11 LMX1B DLX5 CLDN16 SORBS3 SLC6A12 SLC6A7 DDN
ZNF34 PLCL1 AICDA ARHGAP28 OR2H2 RAPGEF3 CTRB2 CTRL CDCP1 KLK5 PPIL6 TACR3 FOXF2 GPR32 ZFR2 DYRK1B ADCY9 THAP10 SNRNP70 SLC5A2 SCN1B GRIN2C SLC8A2 IL22 MECP2
N4BP3 RTL8A POU6F2 FOXD3 GPR137 ERN1 EFCAB14 DRP2 EGR4 IGFBP5 BIN2 CCDC82 CAPN9 CRYBB1 SYNGR1 GJB4 SLC4A3 GBX2 WNT7A AQP7 P2RX6 SLC9A3 ANKRD49 CDHR5 AMELY
PXDN GPRIN1 MAGI2 LRRK1 ACKR3 PSG6 EMP2 BAD ALX3 SRY EPS8L1 BCO1 ARHGEF17 MYCL OR2F1 SLC24A4 ARHGEF9 DENND3 GNRH2 IL9R HTR1B LHX3 FGF7 GSTA1 ARHGEF7
SMNDC1 HLX AP3S1 BAX CEP57 PCDHA6 INTS1 TAB1 CFAP46 GUCY2D LRCH3 RHBDL1 KCNAB1 TCF7L1 FBXL18 SPINT1 KMT2D CRYGA FFAR3 KIR3DL1 SLC1A7 H1-5 GABRR1 CA5B KIR2DL4
DCC ILRUN ADAMTS13 ST18 SLC8B1 HSFX2 SLC15A3 SERPINI2 MYH14 KCNH6 CCNK RAB40C ABHD6 TTYH1 ATP2A3 IL10RB IP6K1 HSD17B6 WDR91 PLEKHF1 SLC34A1 RGS18 RTL10 B3GALT1 MAGEH1
SLC35A1 UBXN1 SEZ6L TRPM2 DGKB S100G UGT1A8 KCNS3 SUSD4 TMEM8B DOK5 GABRG3 MSI1 ZBTB7C KIAA0408 H2BC6 HEMK2 GUCY2F TTC9 XDH RGS19 RFX3 CCL1 LIMD2 GPR6
PYDC1 APOL5 ZNF362 RAI14 GPR162 OR10J1 TRMT2A LATS1 PDE6H STAP2 FGF3 CLDN14 PCDHB1 CBR1 GPR21 EFR3B TAF5L KLK1 PEA15 GPR173 PIK3R5 FRY SCNN1D IFT27 MAML1
COPZ2 RALYL SMIM40 GRM3 FAN1 PRLH CTDSPL MAPK4 MAGI1 DUSP21 OPN1MW3 NDUFB8 ARSA CASKIN2 NKAIN1 IL1R1 NMRK1 PALM ZNF235 FNDC11 IVNS1ABP TREH MARK1 GNB1L CEACAM4
CPA1 TEK PRAMEF12 NHERF4 DELE1 GPR137B RARS1 GNG13 NDST3 PID1 AP3S2 CRB1 MMP27 NEUROG2 SLC13A2 SBF1 HCN4 CEND1 SPHK2 SLC66A3 A4GNT RHBDF1 CAMKV VTCN1 CPLANE1
GK2 ZNF768 L1CAM JADE3 INO80B RNF25 A4GALT PPP1R37 PPP1R10 ANAPC2 ZNF175 RAB36 IRF3 FRMPD1 IFFO1 MRNIP HUNK MICAL2 VAC14 MED22 HABP2 PRSS23 UPB1 IRF6 HIGD1B
KIR3DL3 CHD9NB KCNK12 FGF23 CRIP2 PGAP4 C2CD3 KCNF1 OR12D3 C5AR2 VAV3 NLRP2 PLA2G1B IFT54 SHISAL1 MYO1D SLC6A16 OMP CLEC5A LOC102725023 CCDC33 ARR3 ZIC3 DNMT3L PPP1R15A
MYO9B RFPL3 THPO MKNK1 ZNF112 TMSB15C POU6F1 GPR132 RTP4 IL12RB1 BCL2L10 AGPAT4 SMAD7 CLEC10A KCNN1 NEU3 IL25 SLCO1B1 TAC4 SLC4A5 SPATA17 DGKQ ACTL8 APEX2 ANGPTL2
OCM2 SLITRK2 ECHDC3 WSCD1 CALCR ITGB1BP2 VIPR1 SCGB2A1 ICAM5 ITGA8 PLXNB3 CHST4 LPAR6 ATP10D PRRG3 LBX1 GEMIN8 PDE7B EPHA7 SLC6A3 KCNE1 RIMBP2 PTMS CYTH2 SPON1
IQSEC3 GALR3 HSF1 TAGLN3 ZHX3 CRY2 PLA2R1 SLC25A1 BPHL SCN4A PTGER4 TRIM8 DOT1L ST8SIA3 ARNT2 TULP3 DOC2A CBX7 FERRY3 RASA3 ADORA2A NT5E H2AJ DNAJB5 PAX4
ZNF839 GNG11 THRB MAGIX SULF1 CLDN9 PADI2 CDH22 NFATC4 KCNA1 ZNF224 AGER H2AC7 DKK2 HOXB2 CDADC1 ZNF444 DRC11 KCNQ2 NPRL2 JRKL KCNJ8 ZZEF1 MEF2C LOC124904942
CACTIN FRMPD4 VAMP1 TNS1 B3GALT4 PACS1 PLEKHO2 LHX2 SPRED2 CABP1 MC3R NRIP2 TRAIP HRH2 OPRD1 LMAN1L MSR1 SCIN ZRSR2 ACVR2B SRI UBE2W MYLIP CYP2A13 GPR161
NR2E3 ARMCX4 CC2D1A PRMT8 DCAF15 KCNJ9 GGA3 TMEM143 FLCN LPCAT4 CHRNB4 ZNF500 FOXH1 LOC124900193 PDE1B ZFHX3 FAM107A MAPK9 NPY4R2 SEC31B CRYBA2 ABCC8 WNT1 MMP24OS PML

Decreased expression (1000):
DPH2, TCERG1, RPS4Y1, MRPS16, GLOD4, TM9SF2, B4GAT1, TARBP1, SLC7A5, PARP1, SDHB, CDC20, DHRS7, TIMM9, ETFB, LBR, SNX6, FABP5, PLEKHJ1, ENOPH1, CRYZ, CDK4, NFKBIA, FASTKD5, RPN1,
TSEN2, PPP2R3C, PUF60, ANKRD10, MRPL12, PLK1, ARFIP2, BLMH, NNT, DSG2, FBXO7, STK25, TWF2, PCBD1, CASC3, HMGA2, SKIC2, INTS3, CEBPA, PRCP, HDAC2, RNASE7, UBE2C, CCNA2, CLTC,
ATP1B1, MYC, GAA, UBE3C, CHPT1, PROS1, KIF14, RBBP4, ADO, IBTK, CASP3, BLCAP, AKR7A2, RPIA, EPB41L2, MAP3K4, LYPLA1, KDM1A, SEC61A1, CD151, SLC35B1, AMDHD2, ANXA7, DDX3Y, YME1L1,
ASCC3, AFG3L2, TXLNA, TOP2A, TRAPPC3, POLR1A, ELAVL1, MRPS2, PKIG, SPAG4, COPG1, TXNRD1, STUB1, TGFBR2, TRPC4AP, SEC23A, MRPL23, ABCE1, EIF4EBP1, PEBP1, SH3D19, SUZ12, SRSF9, NAE1, MEAF6,
IDE, MELK, STMN1, STAMBP, RNMT, MRPL19, SEH1L, PSME1, TOP2B, GALE, KLHL21, LSM4, CARMIL1, DCTD, GTF2A2, PRPF39, MAPK1IP1L, CHIC2, ATP6V0B, POLE2, KDELR2, RPP38, IGFBP1, SNX17, PLOD3,
PPIC, EAPP, PPP1CA, PTER, NRIP1, TIMM17B, SBNO1, JPT1, CDK1, PCCB, DDX10, MYDGF, ZDHHC6, TSPAN3, PSMD10, RXYLT1, TIMM13, NUTF2, JMJD6, SLC39A6, CTR9, HNRNPH2, HSD17B10, MLEC, IQGAP2,
ZW10, BCL7B, MYCBP, ERP29, BDH1, PDS5A, AGMAT, COPZ1, PGM1, COPB1, CAPN7, ANKRD17, NCK2, SNRPF, CAPRIN1, BUD23, CNDP2, ABCF3, LRRC20, SSR1, CD58, DYNLL1, CDKN2A, SLC35F2, PGAM4,
SCML2, GCSH, CD320, POLR3D, EZH2, LAGE3, CTTN, PXMP2, RRAGA, NPC1, GUF1, TMEM50A, USP1, PCM1, CCT7, GSTA4, HSPD1, CST3, ARGLU1, XPO7, PRKCZ, RUVBL1, MGST2, NEDD8, CYTH1,
NLRP2B, STT3A, ARL6IP1, PRKDC, CMC2, ALDH18A1, XPO1, WDR7, VKORC1, CDC123, PGRMC1, CAB39, COG4, RBKS, CD164, DBR1, HEATR3, YTHDF2, ZMYND11, SUPT16H, SELENOF, ARL6IP4, GTF2H5, RFC2, SENP6,
SCAND1, PTPN2, BST2, ZBTB24, CKAP5, TMED2, C2CD5, TSPAN4, CNPY2, RNPS1, GRWD1, PHGDH, SEMA4D, DAG1, CNOT7, COCH, BIRC5, COMMD3-BMI1, SNRNP40, SRSF3, UGDH, HNRNPR, TLR4, PLOD1, NDUFA1,
GMDS, LPGAT1, PSMB3, SEC16A, PMPCA, AHSG, UTP20, HDAC1, GTPBP8, AGPAT5, C5, MYLK, ZNF274, PDSS1, TOMM34, LGMN, SUCO, EXOSC9, ATP1A4, RCHY1, SACS, VAPA, NOLC1, FRG1, POLR2F,
BNIP3, PPP2R2A, LYSET, MAP3K1, IPO5, PYCR1, S100A9, STXBP2, MYBPC1, TLCD3A, SEC13, ENTPD6, ABCB6, ZNF83, NRDC, PTPN12, CDK2AP1, DIABLO, FOSL1, LOC128125822, RALB, ORMDL2, GDI2, U2SURP, DDB2,
ZCCHC8, LSM2, COMMD3, SARAF, CBFB, ASPSCR1, HSPB1, EGR1, HSPA4L, SYNGR2, TBC1D4, TMEM248, POP5, CRTAP, PAICS, SIGMAR1, HPRT1, GMPPA, TMCO1, SRP54, PPP1CC, MRFAP1L1, UBA6, PDIA4, LRPAP1,
TDG, ODAM, MSL2, SMC4, APOA2, FAM216A, DTYMK, EIF3B, SLF2, SGCB, SYNM, PTGES3, SRSF2, COLGALT1, PRNP, MKRN2, PMF1-BGLAP, CHEK2, FXN, THOC1, MRPL17, CEP43, CTSL, DNAAF2, DDX54,
VAT1, HSD17B12, BAZ1A, PIP4K2B, CHMP4B, TCTN2, DENR, DYNLRB1, FKBP3, NPM3, BTN3A2, THAP11, DHRS11, GLRX, MARCKSL1, ECI2, TIMELESS, UBP1, NRBF2, LOC112694756, SRSF6, PSMA3, C1GALT1, HNRNPF, AP1AR,
AKIRIN1, POLR2I, VGLL4, GTF2E2, PYGB, PDCD6IP, GALNT1, ATP5MC1, ERBB2, PLIN3, HNRNPDL, YRDC, BABAM2, APOA1, ENDOG, GALK1, APIP, UQCR10, GRSF1, GPX4, G3BP2, TUFM, ZNF518A, DCPS, TSPAN14,
SNRNP25, COQ3, RNFT2, EIPR1, CASK, R3HCC1, CKS2, SOBP, PARN, BIRC2, BCOR, NUP133, SLC6A14, SHOC2, ASF1B, GNAI2, NR1D2, EVL, PARP4, NUDC, TBCB, CD81, CKAP2, RAN, ARHGAP19,
AKAP8, TESC, PGAP2, TNFRSF10B, NPY, SERPINB6, NCOA6, CDKN1B, PSMC4, CXCL8, SOCS6, ANAPC5, COASY, SAA4, DDX46, TSPAN8, NIPSNAP1, EIF4E, EDF1, CTSH, WDR77, PSMD13, POLA1, SCAF8, AKR1B10,
GPS1, RHOF, ERH, TCIM, MMP24-AS1-EDEM2, MACF1, SLC27A2, APOH, TECR, EIF1AY, MTPAP, CDKN3, ACOT7, PPP1R8, DAZAP1, USP7, SUMO4, TMED1, MORF4L2, PNKP, ATP5PD, ADNP2, PRDX1, RPP40, CRLF3,
RPA3, RAB4A, TOMM22, RDH11, PITRM1, GNPDA1, SRPRB, NAV3, ATP5F1A, MCUR1, ANP32E, TSPYL1, KAT8, CH25H, TLE1, WDR1, SYNGR3, CDC25B, RSAD1, IGF2BP2, CNOT9, NDUFC1, ECHS1, CTNNAL1, OTUD3,
PPA2, GDE1, API5, CHMP6, HERC5, JARID2, NME1, MLLT10, USO1, CDK6, ARL4A, FOXO4, HMGB2, TOM1L1, DSN1, HSD17B11, ANXA5, COA3, MAGED1, UPF2, TMEM135, XPNPEP1, RPS26, BOLA2B, LYRM1,
IARS2, RETSAT, EML4, IKZF5, RHOB, VEZF1, UBE2N, SOX9, BTBD3, BCAS3, POLR2L, AHCYL1, GCFC2, ARL6IP5, ITIH2, XPOT, GRPEL1, RTN3, NPLOC4, ARID4A, NUP54, ZNF443, HKDC1, ZBTB11, TMOD3,
SKIC8, PTDSS1, DCXR, RAB5A, LRIG1, RDX, HOOK2, SPTLC1, CARHSP1, KIF1B, IER3, UROS, CORO1C, CENPN, EHBP1, USP8, PPID, RELB, KLHL27, BHLHE40, ACTR10, RFX7, TPM1, STAT1, COX11,
OXSR1, RANBP9, RAB8A, FDFT1, IPO7, COL9A3, SOAT2, RPS27L, CYP24A1, EEIG1, RAB22A, TOMM6, KDM5D, SEPHS1, ABCC2, PDIA5, ZMYM2, PARP2, SLC37A4, MRPS7, SLC39A4, NAT10, CHI3L2, SAV1, ACP6,
HLTF, RPN2, SSR3, SNX5, SMARCA5, KIF5B, MORC4, GET1, PSME2, MAPK13, P4HA2, SLC25A40, HIPK3, ANAPC10, PSAT1, FAM169A, EPS8L3, CHUK, TPX2, TSPAN13, LOC124908558, CENPX, CRY1, ASB9, RPAP3,
ZFYVE16, TRAPPC8, TMEM9B, LSM6, EIF4A3, METTL1, HNRNPD, SLC30A9, ARMCX6, NUP98, CUL2, TULP4, PJA2, TOP1, SSNA1, HMMR, UBE2NL, CEP192, CAMKMT, SLC3A2, USP33, COMMD9, MRPS30, HMGCS1, R3HDM2,
NPR2, PLS1, OXSM, TCN1, ATMIN, ARFGAP3, LRBA, CPPED1, EXOC5, DYNC1H1, LTF, RPL36, PFAS, ZNHIT3, FPGS, CXCL5, TACC3, GOLGA3, KRT10, NUP62CL, LSM7, SMAD2, BIN3, CAPZB, TRIP12,
BLTP3B, HSD17B8, SERPIND1, LASP1, ARPC4-TTLL3, HNRNPA2B1, ELF2, PTGDS, C1S, CCL18, WDR43, USP24, NOP56, CCT3, CXCL3, UNG, APOC3, CLCN3, GCNT3, NPEPPS, DARS2, VPS4B, AAR2, NECAB3, ATP9B,
PRMT3, DEK, DCK, PFKP, USP6NL, KLC1, HHEX, COIL, THUMPD1, ACOT9, NDUFS5, PAFAH1B3, P4HB, MBIP, PRPF8, TRIM37, NDUFC2, NDC1, BUB3, HSF2, USP48, NDRG3, CCNB2, CEP170, GABPB1,
SHTN1, SORD, TATDN2, LDHD, NXT2, MYO6, ASAH1, C4BPB, SLC22A3, HLF, SELE, GGNBP2, LARP4, ASXL2, RBM14-RBM4, GTPBP4, WDR6, RABAC1, CHSY1, SEC61G, AASDHPPT, DHRS2, CCT4, COQ2, BCKDK,
MTTP, TSPAN6, BLVRA, BZW1, DPY19L1, HPS5, NAP1L4, ALDH9A1, ABTB2, PTBP3, FLNB, MAD2L1, SERPINA3, PTPN20, SEC23IP, GPC3, NIP7, SRP72, SLC7A11, TRIAP1, PRPF18, RIOK3, MUL1, PRKAG1, PPM1H,
UPF3A, TOMM70, TMEM38B, GADD45GIP1, PFN1, CEP76, TIPIN, EMC9, DLGAP3, GK, NCAPG2, PPP1R9B, SSUH2, TMEM33, KANSL1, HIF1A, TMEM106C, NME4, SSR2, CENPS-CORT, SLC67A1, RAB28, EIF4G3, CMTM6, CERS6,
PMM2, PIP4K2A, MRPL3, GALNT11, MAGEA1, RFK, DPM3, AACS, SPG21, TSG101, TFDP1, MAP2K3, CYB5B, ANAPC1, ESYT1, NPDC1, TMUB2, LGR5, BCL10, GPX2, FBXL4, NINL, RCBTB1, PPM1D, WDR83OS,
NAPG, S100A3, PPARG, TMEM147, MED28, DMAC2L, DNAJC10, HNRNPU, RMI1, GPBP1L1, BCLAF1, PRPSAP1, UTP6, PRPS2, ARPP19, SNRPC, CHEK1, ZNF106, TIMM8B, HLA-DRB4, AIFM1, DOLK, CTNNB1, MBNL3, SEC31A,
ATP5IF1, TFB1M, RPL36AL, ECHDC1, IFT52, NGLY1, VDAC1, DBF4, VWA8, APRT, IST1, CCDC90B, TMEM106B, DDX5, TMX1, EXOSC4, NUBPL, PTP4A2, TYR, UBE4A, TRIOBP, ANP32B, EFNA1, RRM1, SLC25A11,
TSKU, ALX1, VPS26A, TERF2IP, CLASP2, WWTR1, HNRNPM, SERPINC1, ARCN1, VCP, GMPPB, DENND5A, MACIR, NFS1, TBC1D5, RPS6KA3, PHYH, MCM10, SECISBP2, LRRC47, SDAD1, PPIH, ZBTB25, MAPK6, IFRD2,
CCL13, SLC25A10, ADAM10, RALY, ETV4, KDM3B, CAPZA1, ARHGAP12, GLB1, UGCG, PNRC2, CEPT1, CSE1L, MFSD1, SULT2B1, CXCL1, RNASEH2A, ZMYM4, POLG2, RALGAPA1, ARF5, SLC25A36, SMARCA4, GEMIN2, RAB5C,
DLAT, ALG9, QDPR, CDKN1C, SERBP1, RHOT1, ATP6V0E2, DNAJB1, PLCG1, MEMO1, SMCO4, TMEM168, OARD1, SAFB, APOB, RIOX1, LGALS3BP, INSL4, WSB2, TRIM26, SNX24, ZFX, DCBLD2, JADE1, MTUS1,
SAC3D1, SLC35D2, TALDO1, TNPO1, MYOM2, FUS, PIP5K1B, USP22, CDKN2D, OLA1, WDR11, SETD5, RESF1, IGFLR1, PIGK, IARS1, MRPL42, REST, PUS7, UAP1, ICAM3, THRAP3, PDCD5, ABHD10, PPP4R3A,
LSM3, ARPC1A, ZNF593, VPS4A, PSMD1, HSPA14, PAPOLA, DUSP3, GTF2E1, PPIP5K2, H1-0, LAMP2, SNF8, TMX4, PSMD8, KCTD5, MZT2B, STX1A, CPB2, SPDEF, RPH3AL, YWHAB, SOAT1, MRGBP, SNRPD2
